Genes Changed In Astrocytes Of HdhQ170 Vs HdhQ20 PMID32681824
Homo sapiens, Enrichr library HDSigDB Human 2021

Study: PMID:32681824
Set type: gene signatures collected for Huntington's disease research
Resource: https://www.hdinhd.org/

Genes (616):
CPD, AKAP5, NAV1, STXBP1, ROMO1, TENM1, MRPS21, ZNF451, USP11, AAK1, GRIA2, HERC1, MARCKS, HINT1, DOCK10, MT-CYB, PDE1A, UBC, NTNG1, SKIL, SIK1, MATR3, NEFM, AKT3, STX1B,
AMER3, PSMD8, NELL2, TAC1, POLR2A, PMEPA1, ONECUT1, PTK2, BSG, LAMP5, HNRNPD, GABRA5, MBP, TSPYL2, ETS2, COX8A, PURB, BEND6, CASK, SMIM10, SYT4, RALGAPA1, PLCXD2, UBR4, LIN7B,
KITLG, NDUFA11, OPRL1, RNR2, SETX, RANBP6, DPP10, TMEM59L, SYNGR3, SLC2A3, HSPA4, SLC6A6, HAPLN4, ERMN, STAU2, HECTD1, PPP1CB, PAK3, MADD, TRIM2, SNTG1, REV3L, PRMT8, ATL1, SH3BP5,
RPH3A, SYT16, DYNLRB1, ELAVL2, KIF5A, INSYN2B, MTF1, ELAVL4, NYAP2, CSRNP3, B3GALNT1, NEXMIF, GABRB2, ANLN, GNG4, LRRC10B, DPYSL4, GPRASP1, AGAP1, ICA1, MAST1, NDRG4, GDAP1, UBR5, PUM2,
AP2B1, ARHGDIA, POU6F2, XRN1, ZNF579, S100PBP, DLG2, FNIP1, LYRM2, KCNJ9, KIF5B, LMO3, KLF10, LRPPRC, PELI3, TNR, UQCRH, ZDHHC21, CD34, NDUFA12, CACNA2D1, FOXP4, DYNC1H1, DDX3Y, DNAJC27,
APBB2, USP29, SH3BGRL3, PCDHB6, WDR35, UNC80, NDRG1, LIN7A, NDN, NSF, PPFIA2, P2RY1, GABRG3, LDB3, PPM1L, PLXNB3, USP34, SLC2A13, TMEM196, RPRM, ZNF329, OSBPL8, SNAP25, RPS15, PPP1R1B,
NRSN2, NDUFB7, LRFN5, TAF1, BEND4, KRT9, KCNA1, SCN3B, TPP2, RASGRF1, ASNS, SH3YL1, RTN1, HSPA12A, NDUFA2, CADPS, SPRN, SCN4B, CAMK2B, INA, PRRT3, CCDC177, MAT2A, DCX, SULT4A1,
RASGEF1B, DAD1, SBNO1, DCP2, SEMA3A, SMIM10L2A, RIMS1, S1PR5, LDB2, PIK3CD, NUP155, DHX9, GLUD1, SAMD15, WASF1, SORL1, PKP4, PRRG3, MYL6, FNDC5, TDRP, RAPGEF4, HIPK4, GRIA4, NF1,
ATRX, ITPR1, PDE1B, NEFL, FRY, CYFIP2, CHMP4B, PUM1, FAXC, SARM1, ATP6V1G2, GNAI1, OPA1, ELAVL3, NDUFC1, ATP5MK, SLITRK1, MLIP, CHST15, DDX20, CD200, MT-ND4, PRICKLE2, SEPTIN4, PRKAR1B,
DGKI, NMNAT2, GAPDH, FGF14, RAB3A, SMIM10L1, RBFOX2, SRSF12, EML6, NDUFA3, EDIL3, MRTFB, ARL5B, RAB9B, PTPRR, CSDE1, PPIP5K2, KCNG1, CUL1, GRIN1, BASP1, MAP9, SYT7, WDR7, SLC4A7,
CIRBP, TTLL7, PTPRN2, RIT2, PCDHB7, ARL3, FAIM2, TPPP, PIGM, TMEM178B, VPS13D, DLG1, ATP5PO, KCNIP4, CSMD3, CKMT1B, CLTC, ANKRD34A, MEF2A, PREPL, NCOA7, LUZP1, GJD2, MICU3, LRP11,
ROCK2, CSRNP2, GPRASP2, RAB3C, SRP68, PSD3, GLS, ELOB, ZFHX4, GLUD2, PPIP5K1, ZDHHC2, OLFM3, PANX2, DNM3, CREG2, SNCA, GAS6, STAC2, TAF1L, SCN2A, PRR36, VWA5A, TBC1D15, SH3GL2,
GHITM, DCLK3, INSIG1, MEF2C, CFL1, PRKAR2B, ICA1L, TUBB4A, TXNDC17, CNR1, HSPD1, BIRC6, NEDD4, CHL1, TRIO, SNAP91, INO80D, SMIM10L2B, CNTN4, BCAT1, STMN2, SPOCK1, NDUFB10, PYM1, HTR5A,
MIF, ARHGDIB, CA7, ENO2, RN7SK, TIMM8B, CISD1, HPCAL4, ESRRG, TCAF1, IL1RAPL1, CIAO2B, RSF1, ZNF292, COMMD3, STUM, MT-ND1, RHOV, UPB1, GOT1, RALYL, CKMT1A, NOL8, ATP5MF, HEATR5B,
SLC24A2, ZNF488, CNTN5, SEMA3E, JCAD, GAP43, SILC1, SF3B1, NCDN, PSMA7, PTPRN, PDE4D, WDFY3, REPS2, KCND2, MAGEE1, OPCML, AK5, SLC12A6, CLVS2, RGS8, NORAD, OSBPL6, TTC3, GIGYF2,
MARCHF1, CDKL2, SLC8A1, NAA20, NALCN, MFSD6, MAPK4, GABRG2, PCM1, NAP1L2, CALB1, STXBP5L, CORO1C, CNIH2, ARHGAP26, CPLX1, CLPTM1, KRT222, GAREM1, PCBP3, GAD2, SYT1, MBD5, ENAH, PHLPP1,
DMXL2, COXFA4, TNNT2, GABRA1, SYN1, RFTN1, LGI1, ADCY1, LEMD3, NDUFV3, TSPYL4, SEZ6L2, CACNA1B, RAB15, GPR6, RELCH, MT-CO1, CBLN1, SLC22A17, HRK, SYP, FAM169A, NOVA2, SMG1, PENK,
GRIN2B, ZNF281, CAMTA1, DDX5, ATP5ME, PEAK1, PDS5B, TUNAR, PNMA2, UCHL1, FAM3C, CEP170B, MYO5A, TTLL11, DNM1, PRPF8, STMN3, NDUFS7, TCEAL3, LRP1B, ADAP1, COX7A2, GNG3, USP13, TASOR,
MEF2D, TLE1, SDHC, TCERG1, EEF1A2, BCAS3, SEPTIN3, GSTM3, CTNNA2, KIAA0513, CDKL5, SLMAP, SMS, KLHL23, DNAJC6, CELF4, KIF5C, KCNC2, MAP1B, LZTS3, VSNL1, UBQLN2, SRP14, ZNF711, SCN1A,
SACS, TRIM66, TRIM44, XPO7, PGM2L1, USP22, SLC6A15, TSPYL1, ARPP21, SLC2A14, RUFY3, AFF4, ATP1A3, PJA2, ZBTB37, HECW1, HOMER1, DZANK1, SGCZ, UQCRHL, SV2A, ARMCX5-GPRASP2, CHMP4BP1, PROX1, USP9X,
AKAP11, MTCH1, HS3ST4, TRO, KIF1A, HECTD4, COX6A1, YWHAG, MYH10, AGTPBP1, RAPGEF5, TCEAL5, NAPB, CHCHD10, CDH18, SNX13, DIXDC1, ZKSCAN1, FAM120C, VGF, SLITRK4, GDA, TMEM151A, SHISA7, LARP6,
MCTP1, MLLT11, COPA, ANKRD34C, DOCK3, NUCLEOLIN, DIP2B, NRIP2, ZDBF2, NPY1R, SNRNP200, CACNB4, NBEA, GNAL, ITGA9, WDR6, TSPYL6, KCNAB3, HRAS, PDE1C, CLSTN2, NEURL1B, ZNF483, TMEM278, FOXO6,
BCL11A, MAPK8IP3, CORO1A, ARHGAP21, AJAP1, RNF227, CNP, DNM2, KLC1, HDGFL3, LY6H, SLC45A1, NR4A2, SYNDIG1L, EGR2, AHI1, LRRC8C, PDE10A, DGKG, LAMTOR1, STRBP, DIRAS2, DDX3X, SMARCA1, PTCHD4,
MYCBP2, TRRAP, WDR37, DUSP14, USP9Y, SMIM13, COX7A2P2, COPS9, NEFH, UBL5, COX6B1, MYO9A, MXI1, FAM78B, SHANK1, ARHGAP10, ARL4C, SLC6A7, KNDC1, UQCR10, YOD1, DPYSL2, MAGI2, CBX4, SYN2,
SCG2, ARFGEF3, RBFOX3, CTC1, UBB, MAP7D2, PLEKHA6, TANC2, SYNJ1, HSPH1, NECAB1, PEX5L, ACTL6B, STOX2, FRRS1L, PRKACB
